phenformin
Homo sapiens, DSigDB

Evidence: expression signature from Connectivity Map microarrays

Down in HL60 cells (1):
- APP (amyloid beta precursor protein)

Up in MCF7 cells (2):
AP1S1 RAB5C

Down in PC3 cells (4):
GINS4, GNL3L, HIPK2, LINC00273
